NR2F6
Homo sapiens, Harmonizome dataset LINCS L1000 CMAP CRISPR Knockout Consensus Signatures

nuclear receptor subfamily 2, group F, member 6.  (NCBI Entrez Gene Database, 2063)

Link: https://ncbi.nlm.nih.gov/gene/2063
Set type: gene perturbation
Association: gene-gene associations by differential expression of gene A following perturbation of gene B
Measurement: gene expression by L1000 assay

Increased expression (249):
UCHL1, CYP1B1, HNMT, CES1, RPS4Y1, MET, NT5E, PDGFC, S100A8, BASP1, DDAH1, CSTA, NFIB, CLU, WASHC4, CD52, PAPSS2, S100A6, TSPAN4, KCNJ16, ANXA6, FIS1, FAM107A, PPP3CA, PPARG,
FXYD6, AK1, TNS1, AGT, MSMB, MICAL2, NFATC3, MAGED1, RAB13, CLDN10, COTL1, RFTN1, APOD, SERPINE2, ALDH1A1, ALCAM, TSPAN1, PHLDA2, GPSM2, BLNK, AMIGO2, SORBS2, PSD3, AKR1C3, PHYH,
XPO7, SYNE1, APLP2, PLPP3, RRAGA, CPA3, TSPYL5, ALOX5AP, MXRA7, SHB, ALDH2, IGFBP6, HTRA1, PLOD2, PFN2, IL1B, BHLHE41, COG2, SLC16A4, LGR4, CSRP1, RPS6KA2, RTN3, CEP15, ASPH,
ALDH3A2, S100A9, PXDC1, RGS10, TARP, GREB1, IRS1, SORL1, HSD17B6, CDS1, HOPX, ACOT9, FAM149A, SEMA3C, RIN2, ZIC1, GSDME, VAV3, SEL1L3, ARHGAP22, MAP7, ALDH3B1, HS3ST1, KMO, IQCK,
ERMP1, NEBL, AREG, GRB14, ADIRF, LYZ, SIRPA, SVIL, COX7A1, IFI44L, STK26, TTC39A, GPM6A, PRSS21, NKX3-1, CKAP4, ACAT1, PALLD, TACSTD2, HGD, ALDH3A1, TRIP6, HSD17B12, PROM1, EIF4G1,
FXYD1, CA12, CCL18, CADPS2, ENG, CRYM, GPER1, EPB41L4B, MAP1A, C14orf132, FGFR4, TNS3, LRP2, SLC15A2, TEX30, VEGFC, FTH1, G6PD, CST7, AGTR1, WFDC1, UBE2L6, TALDO1, CFH, PCCA,
PCOLCE2, CYTL1, TJP2, SLC3A1, CYFIP2, SPINK2, PITRM1, PRDX1, PAGE4, PEBP1, CETN2, PRTN3, SCD, TRIM16, RAI14, PHLDA1, GSTA4, DES, EPS8, MARCO, SDC2, ABCC3, CAPG, DPYSL2, SIGLEC15,
CEACAM6, DAB2, TSPAN6, ME1, DIXDC1, PARVA, CAPN2, PNMA1, GOLM1, PLN, GPX3, AKR1C2, MYL6B, CCN5, NELL1, BBOF1, MPRIP, SDC1, WT1, LAMP1, CRISP3, ARPC1B, CTSS, CYP2B6, SLC2A10,
HLA-DQA1, MYO5C, CYP2A6, CYBA, ABLIM1, KIF5B, TFF1, SLC39A8, TMEM158, ID4, ADAM9, EPHX1, CREG1, RRBP1, WASL, CXCL13, COG7, IL17RB, PTK2B, CXCL9, DERA, SFRP4, SOAT1, FABP3, CD81,
DHTKD1, NME5, EIF1AY, SPINT2, LTB, COL4A3, PDIA3, GSR, EDEM1, CTBP2, SIX2, S100P, CD302, MYB, CD44, MS4A3, NOTCH2, MFHAS1, TRIM8, MYL1, SRGN, WSB2, RALA, NUCB2

Decreased expression (250):
CDCA4, GAPDH, NR2F6, CXCR4, MEN1, DNAJA3, CHAC1, CA2, MCM2, HACD3, RSRP1, DMTF1, AKAP8, IER2, MMD, GCH1, CXADR, DNAJB6, BTBD3, XIC, PTGS2, CRABP2, PSMD10, EGR1, PPBP,
CAST, EIF5, CALML5, PRKAR2B, TPM4, TUBB6, ZNF266, CD36, SPRY1, KRT19, ATF3, STC2, CHRNA3, SST, BTG3, GABRE, TFAP2C, PRDX2, MSX1, ZEB1, HOXB7, TNFSF10, IQGAP2, MRPL34, ELL2,
PLAT, ALDH3B2, PNN, IGF2BP3, MXRA5, POLE2, PMAIP1, LAMA4, BST2, SLIT2, GAL, ADM, APOA1, CD1E, RNASEH2A, TAC1, ZNF91, FOXF2, RGS5, UGT2B17, KDM3A, SERPINA3, TMEM45A, PELI1, MAN2A1,
CADM1, PRPH, LEF1, GATA3, JAM3, SPRY4, MTA1, CLEC2B, OXTR, JUNB, TBX3, TNFSF4, ITPR3, MMP10, PANK3, TSPAN13, CXCL14, TCTA, GADD45B, ZNF443, YTHDC2, FUT8, SOX17, GET3, GPC3,
RHOBTB3, LYST, FOXF1, RBM39, ANKRD10, CNPY3, COL11A1, ARHGAP32, FRZB, LRRC1, GTF2H2B, COL18A1, TNFAIP2, POSTN, RPS5, SERPINB9, MKNK2, H2AC6, CD320, IL6, GAS7, GPATCH8, CD1B, PDZD2, COL4A5,
DLK1, TUBB2B, KCNJ2, TPD52, ALG13, SLC25A6, SLC26A3, DICER1, PSAT1, ANGPT2, FABP5, CLTB, BAMBI, CLDND1, PURA, CCNL2, ID3, PITX1, DDX39A, BACH1, ACKR3, NEAT1, CHST2, CAPRIN2, KRT17,
ZNF177, DHRS2, SLC38A2, CASP7, EPHX3, CILP, SMIM7, ARGLU1, DYNLL1, DHPS, KLF10, ISL1, FBXL12, BRD4, ELOVL5, CTSV, CHSY1, CD55, PF4, MAT2A, TIA1, SSBP2, TRMT1, ABL1, TRMT13,
COL6A2, SLC16A1, EVL, ESR1, TENT4A, EDNRB, L1CAM, SI, RPS6KA5, AHNAK2, FGL2, IFRD2, HAND1, EDN3, BMP2, BABAM1, BEX1, KXD1, SREK1, TPBG, PKIA, CHN1, HIC2, ZNF107, CDSN,
DSP, CST4, HSPA1A, SIAH1, EDRF1, HOOK2, HSPA6, SEPTIN6, BMP4, CYP26A1, ZNF331, BCL3, AMMECR1, ASNS, GOLGA8A, H2AC25, EFNA1, SACS, FAM32A, FGF13, CHEK2, ZBTB35, POLR3G, PTPRG, MMP11,
NLRP2, AADAC, ANKRA2, DMBT1, ABHD17A, ARID4B, AURKB, BEX4, NAMPT, TNPO2, TMEM70, EFNB2, HOXD1, PLPP2, MAU2, PTBP1, ZBTB1, PCGF3, LUC7L3, EIF3K, CDK5RAP3, RNF24, RBM34, METTL3, DOCK9
